Organism: Homo sapiens
Source: Harmonizome dataset Tahoe Therapeutics Tahoe 100M Perturbation Atlas
Set type: drug perturbation
Association: gene-drug perturbation associations by differential expression of gene following drug perturbation
Measurement: gene expression by RNA-seq

Increased expression (100):
EEF2, NDRG1, MT2A, RPL23, RPL3, LOC112694756, HSP90AA1, RACK1, HSP90AB1, SRRM2, RPS12, FTL, DDIT4, RPS3, TPI1, APLP2, TMSB10, PPP1R15A, P4HA1, RPL26, RPS17, ENO2, ARRDC3, B2M, RPL18,
YBX1, DDX1, PLOD2, TPM3, EEF1A1, PCBP2, HLA-A, PLEC, BNIP3L, RPL21, HIVEP2, NPM1, ERO1A, RPS4X, EIF4G1, GPX4, HELZ, RPL36, SON, RPL4, EIF4G2, VIM, GBE1, MYL6, SRRM1,
ZNF638, CSDE1, PFKP, NUP58, HMGA1, FLNB, PRELID2, RPL12, ISG15, ZNF292, KTN1, HNRNPUL1, RPL31, ARCN1, RPS27, SYNCRIP, TMBIM6, RPS26, TFG, SLC2A1, LDHA, SNRNP200, TNIP1, VEGFA, HNRNPH1,
PRKAR1A, PFKFB3, INSIG2, PNN, FN1, CHMP5, NACA, PRRC2A, YEATS2, HYOU1, FAM120A, SEPTIN9, NCOR2, HSPA8, SSRP1, CD46, TAPBP, ATAD2, FXR1, UBA6, ZFP36, RPS19, MYO1B, HDLBP, SET

Decreased expression (100):
- GAPDH (glyceraldehyde-3-phosphate dehydrogenase)
- TPT1 (tumor protein, translationally-controlled 1)
- PTMA (prothymosin alpha)
- FAT1 (FAT atypical cadherin 1)
- NFAT5 (nuclear factor of activated T cells 5)
- TPM4 (tropomyosin 4)
- HSP90B1 (heat shock protein 90 beta family member 1)
- ACTG1 (actin gamma 1)
- S100A10 (S100 calcium binding protein A10)
- RPS24 (ribosomal protein S24)
- FRMD5 (FERM domain containing 5)
- RPS15 (ribosomal protein S15)
- FHIT (fragile histidine triad diadenosine triphosphatase)
- SCD (stearoyl-CoA desaturase)
- JMJD1C (jumonji domain containing 1C)
- KPNB1 (karyopherin subunit beta 1)
- SMYD3 (SET and MYND domain containing 3)
- NF1 (neurofibromin 1)
- GLG1 (golgi glycoprotein 1)
- RPL35A (ribosomal protein L35a)
- TENM3 (teneurin transmembrane protein 3)
- FAF1 (Fas associated factor 1)
- MKI67 (marker of proliferation Ki-67)
- CADPS (calcium dependent secretion activator)
- DDX17 (DEAD-box helicase 17)
- RPL38 (ribosomal protein L38)
- HSPD1 (heat shock protein family D (Hsp60) member 1)
- CD2AP (CD2 associated protein)
- RPLP2 (ribosomal protein lateral stalk subunit P2)
- MBD5 (methyl-CpG binding domain protein 5)
- SMC4 (structural maintenance of chromosomes 4)
- ARID4B (AT-rich interaction domain 4B)
- RAD51B (RAD51 paralog B)
- PATJ (PATJ crumbs cell polarity complex component)
- GNB1 (G protein subunit beta 1)
- RPS25 (ribosomal protein S25)
- SERINC5 (serine incorporator 5)
- BIRC6 (baculoviral IAP repeat containing 6)
- EIF4G3 (eukaryotic translation initiation factor 4 gamma 3)
- RPL34 (ribosomal protein L34)
- DLG1 (discs large MAGUK scaffold protein 1)
- RPS21 (ribosomal protein S21)
- KRT8 (keratin 8)
- MYO9A (myosin IXA)
- RPLP0 (ribosomal protein lateral stalk subunit P0)
- ASH1L (ASH1 like histone lysine methyltransferase)
- PABPC1 (poly(A) binding protein cytoplasmic 1)
- RAB7A (RAB7A, member RAS oncogene family)
- VCL (vinculin)
- CENPF (centromere protein F)
- APBB2 (amyloid beta precursor protein binding family B member 2)
- RAD21 (RAD21 cohesin complex component)
- EXOC4 (exocyst complex component 4)
- TAS2R14 (taste 2 receptor member 14)
- NIPBL (NIPBL cohesin loading factor)
- RPS13 (ribosomal protein S13)
- ERC1 (ELKS/RAB6-interacting/CAST family member 1)
- ITPRID2 (ITPR interacting domain containing 2)
- WWOX (WW domain containing oxidoreductase)
- MSI2 (musashi RNA binding protein 2)
- ZFAND3 (zinc finger AN1-type containing 3)
- DSCAM (DS cell adhesion molecule)
- CTNNA1 (catenin alpha 1)
- TUBA1B (tubulin alpha 1b)
- UBE2E2 (ubiquitin conjugating enzyme E2 E2)
- KRT18 (keratin 18)
- TEAD1 (TEA domain transcription factor 1)
- HSPA5 (heat shock protein family A (Hsp70) member 5)
- PTPRG (protein tyrosine phosphatase receptor type G)
- SDC4 (syndecan 4)
- MED13L (mediator complex subunit 13L)
- SPIDR (scaffold protein involved in DNA repair)
- CCND1 (cyclin D1)
- TCF12 (transcription factor 12)
- FUS (FUS DNA/RNA binding protein)
- RPL7A (ribosomal protein L7a)
- HMGA2 (high mobility group AT-hook 2)
- MTHFD1L (methylenetetrahydrofolate dehydrogenase (NADP+ dependent) 1 like)
- ACTN4 (actinin alpha 4)
- ARIH1 (ariadne RBR E3 ubiquitin protein ligase 1)
- LRBA (LPS responsive beige-like anchor protein)
- NT5DC3 (5'-nucleotidase domain containing 3)
- AHNAK (AHNAK nucleoprotein)
- ZNF644 (zinc finger protein 644)
- ANXA2 (annexin A2)
- S100A6 (S100 calcium binding protein A6)
- DIAPH2 (diaphanous related formin 2)
- NPEPPS (aminopeptidase puromycin sensitive)
- DCBLD2 (discoidin, CUB and LCCL domain containing 2)
- ACACA (acetyl-CoA carboxylase alpha)
- MYL12A (myosin light chain 12A)
- PTK2 (protein tyrosine kinase 2)
- TBC1D5 (TBC1 domain family member 5)
- FRAS1 (Fraser extracellular matrix complex subunit 1)
- FAM193A (family with sequence similarity 193 member A)
- PITPNC1 (phosphatidylinositol transfer protein cytoplasmic 1)
- MED13 (mediator complex subunit 13)
- CHCHD2 (coiled-coil-helix-coiled-coil-helix domain containing 2)
- AP3B1 (adaptor related protein complex 3 subunit beta 1)
- PDE8A (phosphodiesterase 8A)

Set: Diammonium Glycyrrhizinate_HCT15
Diammonium Glycyrrhizinate perturbation in HCT15 cell line (Tahoe Therapeutics)
